Raloxifene-650 mg/kg in Corn Oil-Rat-Liver-0.25d
Rattus norvegicus, Enrichr library DrugMatrix

Set type: genes differentially expressed in rat or human cells and tissues after a compound
Resource: https://ntp.niehs.nih.gov/drugmatrix/

Up-regulated or higher (309):
Wbp2, Fabp1, Gstm1, Cox5a, G0s2, Hprt1, Erlin1, Hmgcr, Ang, Pitpnb, Msmo1, Tsen15, Tsku, Clec4f, Zfp354a, Guk1, Adtrp, Stradb, Mtarc1, Ndufb10, Serpina11, Klkb1, Dnaja2, Cuta, Timm23,
Pdia3, Dsp, Eci3, Mcrip2, Mat1a, Ptgr1, LOC100125365, Mrpl9, Tp53i13, Serpina3m, Zfp36l2, Tmed2, Cp, Bsg, Lyve1, Atp5mc1, Txnip, Cpt2, Pcsk6, Adh4, Gars1, Lamtor2, Sod1, Rab3ip, Plg,
Grpel1, Cyp51, Eif4a1, Pttg1ip, Hspe1, Tm4sf4, Acads, Camk1, Larp4b, Exosc4, Plec, Dcxr, Cox7b, Il33, Ppcs, Hpn, Prkd3, Sult1e1, Ehhadh, Olig1, Hsd17b6, Pgrmc1, Hp, Gdi2, Slc25a3,
Il6r, Mst1, Exosc5, Yipf5, Prdx2, Cyp2c22, Cd74, Coq9, Vtn, Cdo1, Psmd6, Slc2a2, Ldlr, Acsl1, Rnf139, Mpst, Hacd2, Asgr2, Cpq, Mtarc2, P4hb, Isoc2b, Comt, Fads2, Pck1,
Npm1, Gjb1, Slc37a4, Adh1c, Hacl1, Ccdc47, Apcs, Masp2, Mfsd2a, Gclm, Usp2, Fmo3, Ephx1, Rps19, Nsdhl, Ctsc, Abhd14b, Nudt4, Ndfip1, Agt, Hexa, Rpl10a, Acadl, Nupr1, Polr2i,
Lamtor1, Fgb, Stat2, Slc6a13, Akr1c14, Ung, Atp5f1d, Pdia4, Mtss1, Cavin3, Tor1a, Herpud1, Hspb8, Lcat, Jade1, Nit2, Hspa8, Cyp17a1, Acp2, C1qc, Selenow, Pxmp4, Tmem97, Enpp2, Abcc2,
Gspt1, Alas2, Hsd17b2, Rpl10, Fh, Suclg1, Mpnd, Uox, Ces1c, RT1-Da, Dynll1, Nudt7, Asgr1, Abcd3, C1h11orf58, Acaa2, Fbxo21, Stard10, Rpsa, Alad, Atp5pb, Psmc2, C1qb, Rdh16, RGD1565157,
Sds, Cpn1, Cd63, Gys2, Orm1, Manf, Eef2, Yars1, Nr0b2, UGT1A6, Decr1, Pkp2, Cstb, Psma6, Slc25a10, Acaa1b, Eif4ebp1, Tat, Col18a1, Tmbim6, Arf5, Srd5a1, Hadhb, Raly, Slc27a2,
Sult2a1, Mvd, Klf15, Pcyt2, Itih3, Psph, Nedd4, RGD1563521, Slc3a2, Amacr, Cfi, Lsm5, Cpt1a, Mlycd, Eif2s1, Fmo5, Ahcy, Creg1, Rpl6, Slc22a1, Echs1, Igfbp3, Hspa5, Eif2s2, Jagn1,
Mbl1, Tprg1l, Snrnp25, Prdx4, Cib1, Timm8a1, Hmgcs1, Aspg, Il1rap, Cebpa, Txndc15, Pfkfb1, Ctsd, Sar1b, Serping1, Iars1, Cyp2e1, Trir, Apoe, Clic2, Atp5mc2, Gclc, F5, Plrg1, Tpt1,
Ugt2b15, Csad, Itih4, Ubr7, Xylb, Rnasek, Prph, Myh9, Akr1d1, Spp2, Acox1, Fads1, Ppm1a, Slc25a33, Marchf6, Fcgrt, Acta2, Gadd45a, Urah, Bola1, Fah, Cd302, Srm, Bri3, Timm10,
Lrpprc, Gamt, Reep6, Slc25a20, Inhbe, Slc38a3, Tram1, Thada, Cldn3, Fbp1, Sparc, Gdf15, Azgp1, Acsm2, Cnot8, Aox1, Cyb5a, Fkbp11, Ak3, Rnf10, Serpina3n, Ppp2r1b, Akr7a3, Furin, Pdk2,
Atp6v1f, Hoga1, Sephs2, Tmem14c, Gsta2, Dstn, Pnpla2, Asns, Scarb1

Down-regulated or lower (291):
Aadac, Abcb11, Abtb2, Acox2, Adhfe1, Adipor2, Adora3, Afg3l2, Akap4, Akr1a1, Aldh3a2, Aldh6a1, Alg5, Amfr, Ammecr1l, Anapc11, Ankrd13c, Apoa2, Apoa5, Apoc1, Arhgef19, As3mt, Asic3, Atp5f1a, Atp5mc3,
Avpr1a, Banf1, Bkgd, Btf3, C13h1orf115, C18h18orf32, C2, C3, C9, Ca3, Capn15, Carhsp1, Ccl6, Cd14, Cdc50a, Cdh1, Cept1, Chmp5, Chst10, Ciao2a, Cib2, Cisd1, Clp1, Clpx, Cnppd1,
Copb2, Cops9, Cox19, Cpb2, Crot, Crym, Cth, Ctsf, Ctsh, Cxcl12, Cxxc5, Cyp2c6, Cyp2f4, Cyp3a18, Cyp3a23-3a1, Cyp7a1, Dapk1, Ddc, Degs1, Depp1, Dhrs1, Dlc1, Dpys, Dus1l, Dusp2,
Dync1li2, Echdc2, Ei24, Eif5, Enpp3, Ephx2, Esd, Ethe1, F10, Faap24, Fabp7, Fahd2a, Fbxo9, Fbxw5, Fetub, Foxa3, Fth1, Fzd5, G6pc1, Gbe1, Gc, Gck, Gckr, Ghdc, Gk,
Gldc, Glod5, Glul, Gnmt, Gpha2, Grhpr, Gstt3, Gucy1b2, Hadh, Hao2, Hdac1, Hhex, Hmga2, Hnrnpm, Hrg, HSD3B, Ibsp, Id2, Ier2, Insig2, Isca2, Ivd, Kank1, Katnbl1, Kcna2,
Kgd4, Khk, Pnp, Kmt2b, Kynu, Lage3, Laptm4b, Ldha, Ldhal1, Lman1, LOC120101643, LOC302085, LOC679725, Lrp1, Lypla1, Lypla2, Lyplal1, Maf1, Mag, Maob, Map2k5, Mcee, Med1, Mgat3, Mgmt,
Mgst1, Mif, Mmp2, Mpc1, Mrpl15, Mrpl16, Mrpl30, Mrpl53, Mrps23, Mrps33, Mrps5, Msrb1, Mtch2, Ndufa10l1, Ndufa5, Ndufaf8, Ndufb11, Nfe2l2, Nipsnap3a, Nlgn2, Notch2, Nptxr, Nr1h4, Nrep, Oaf,
Ola1, Os9, Osgin1, Pabir1, Pacc1, Pah, Papss1, Park7, Pbld1, Pcbp1, Pcca, Pccb, Pcmtd2, Pdcd6ip, Pecr, Pemt, Perp, Pfdn1, Pgam1, Pgap6, Pgk1, Phb2, Pigr, Pklr, Pld2,
Plpp3, Pmpca, Pnrc1, Polg2, Pon1, Popdc2, Ppa1, Ppp1r3c, Ppp4r3a, Prelid1, Prodh2, Prpsap2, Psmd2, Psmd3, Psme4, Pts, Pxmp2, Pyroxd2, Rab38, Rack1, Rai14, Rarres2, Rbis, Rbm10, Rbm8a,
Retsat, Rfc1, RGD1561181, Rida, Rnase4, Rpl23, Rpl32, Rpl35a, Rpl39, Rps11, Rps15, Rps17, Rps20, Rps3a, Rps8, Rrp7a, Scn4a, Scp2, Sdhb, Selenof, Selenop, Serpina10, Serpina3c, Serpind1, Serpini2,
Sert1, Sf3b2, Sigmar1, Slc16a1, Slc19a2, Slc22a18, Slc39a4, Slco2b1, Slpi, Smad5, Smim14, Smpd1, Smpdl3a, Spcs3, Srsf5, St3gal6, Stac3, Stt3b, Sult1a1, Sumo3, Sypl1, Tacr1, Tcea3, Tgoln2, Tln2,
Tmed9, Tmem176a, Tmem256, Tnf, Tsc22d1, Ttc13, Tubb4b, Txn1, Ugdh, Vmp1, Vps51, Wfdc2, Yipf1, Zfand6, Zfhx4, Zfp36l1
